# CPC004 VCAP 24H-simvastatin-10.0

Organism: Homo sapiens
Source: Enrichr library LINCS L1000 Chem Pert
Set type: genes differentially expressed after treatment with a drug or compound
Resource: https://clue.io/

Up-regulated or higher (9):
ADH5, ARHGAP28, CFAP45, CHRDL1, CLPX, EP400, L1CAM, MSH6, NCAPD3

Down-regulated or lower (4):
- HNRNPH2 (heterogeneous nuclear ribonucleoprotein H2)
- ACTL7A (actin like 7A)
- CNOT4 (CCR4-NOT transcription complex subunit 4)
- CALM1 (calmodulin 1)
